Organism: Homo sapiens
Source: Harmonizome dataset Tahoe Therapeutics Tahoe 100M Perturbation Atlas
Set type: drug perturbation
Association: gene-drug perturbation associations by differential expression of gene following drug perturbation
Measurement: gene expression by RNA-seq

Increased expression (100):
- YBX3 (Y-box binding protein 3)
- RPS3 (ribosomal protein S3)
- HNRNPA2B1 (heterogeneous nuclear ribonucleoprotein A2/B1)
- HSP90AB1 (heat shock protein 90 alpha family class B member 1)
- TXNRD1 (thioredoxin reductase 1)
- ERRFI1 (ERBB receptor feedback inhibitor 1)
- HERC4 (HECT and RLD domain containing E3 ubiquitin protein ligase 4)
- HSPA8 (heat shock protein family A (Hsp70) member 8)
- AKAP12 (A-kinase anchoring protein 12)
- NPM1 (nucleophosmin 1)
- ELL2 (elongation factor for RNA polymerase II 2)
- ATP1B3 (ATPase Na+/K+ transporting subunit beta 3)
- SLC2A3 (solute carrier family 2 member 3)
- RPS8 (ribosomal protein S8)
- HIVEP2 (HIVEP zinc finger 2)
- MYH9 (myosin heavy chain 9)
- BRD2 (bromodomain containing 2)
- PPP6R3 (protein phosphatase 6 regulatory subunit 3)
- HNRNPA1 (heterogeneous nuclear ribonucleoprotein A1)
- GOLGB1 (golgin B1)
- MORF4L2 (mortality factor 4 like 2)
- EIF4G2 (eukaryotic translation initiation factor 4 gamma 2)
- RPS12 (ribosomal protein S12)
- TRIP12 (thyroid hormone receptor interactor 12)
- TPI1 (triosephosphate isomerase 1)
- APLP2 (amyloid beta precursor like protein 2)
- JMJD1C (jumonji domain containing 1C)
- KDM3A (lysine demethylase 3A)
- RBM39 (RNA binding motif protein 39)
- B2M (beta-2-microglobulin)
- RPL37A (ribosomal protein L37a)
- H1-0 (H1.0 linker histone)
- TAPBP (TAP binding protein)
- SYNE2 (spectrin repeat containing nuclear envelope protein 2)
- DDX5 (DEAD-box helicase 5)
- HOMER1 (homer scaffold protein 1)
- CALD1 (caldesmon 1)
- RPS4X (ribosomal protein S4 X-linked)
- GRAMD1B (GRAM domain containing 1B)
- ZSWIM6 (zinc finger SWIM-type containing 6)
- NFAT5 (nuclear factor of activated T cells 5)
- TPM3 (tropomyosin 3)
- EIF2AK2 (eukaryotic translation initiation factor 2 alpha kinase 2)
- FUS (FUS DNA/RNA binding protein)
- RPS6 (ribosomal protein S6)
- RPL37 (ribosomal protein L37)
- CAVIN1 (caveolae associated protein 1)
- NR4A3 (nuclear receptor subfamily 4 group A member 3)
- SEMA3C (semaphorin 3C)
- RAB7A (RAB7A, member RAS oncogene family)
- HNRNPH1 (heterogeneous nuclear ribonucleoprotein H1)
- DNAJA1 (DnaJ heat shock protein family (Hsp40) member A1)
- EIF3A (eukaryotic translation initiation factor 3 subunit A)
- AKAP9 (A-kinase anchoring protein 9)
- RACK1 (receptor for activated C kinase 1)
- KTN1 (kinectin 1)
- FTL (ferritin light chain)
- VMP1 (vacuole membrane protein 1)
- BZW1 (basic leucine zipper and W2 domains 1)
- RPL26 (ribosomal protein L26)
- DSCAM (DS cell adhesion molecule)
- SIK3 (SIK family kinase 3)
- SNAP25 (synaptosome associated protein 25)
- NFE2L2 (NFE2 like bZIP transcription factor 2)
- TLN1 (talin 1)
- RPL14 (ribosomal protein L14)
- PDLIM5 (PDZ and LIM domain 5)
- BNIP3L (BCL2 interacting protein 3 like)
- PPP3CA (protein phosphatase 3 catalytic subunit alpha)
- SPTBN1 (spectrin beta, non-erythrocytic 1)
- NR4A2 (nuclear receptor subfamily 4 group A member 2)
- DYNC1H1 (dynein cytoplasmic 1 heavy chain 1)
- PPP1R15A (protein phosphatase 1 regulatory subunit 15A)
- NIPBL (NIPBL cohesin loading factor)
- TRA2A (transformer 2 alpha homolog)
- MYL6 (myosin light chain 6)
- STAT1 (signal transducer and activator of transcription 1)
- RPS27A (ribosomal protein S27a)
- SMURF2 (SMAD specific E3 ubiquitin protein ligase 2)
- WBP11 (WW domain binding protein 11)
- ABL2 (ABL proto-oncogene 2, non-receptor tyrosine kinase)
- TOP1 (DNA topoisomerase I)
- MYPN (myopalladin)
- DST (dystonin)
- ASPH (aspartate beta-hydroxylase)
- REL (REL proto-oncogene, NF-kB subunit)
- SPTAN1 (spectrin alpha, non-erythrocytic 1)
- ATP11A (ATPase phospholipid transporting 11A)
- DCBLD2 (discoidin, CUB and LCCL domain containing 2)
- ITGB1 (integrin subunit beta 1)
- CLTC (clathrin heavy chain)
- HNRNPU (heterogeneous nuclear ribonucleoprotein U)
- VCP (valosin containing protein)
- GOLGA4 (golgin A4)
- NCKAP1 (NCK associated protein 1)
- TPR (translocated promoter region, nuclear basket protein)
- CTNNB1 (catenin beta 1)
- NAMPT (nicotinamide phosphoribosyltransferase)
- GPRC5A (G protein-coupled receptor class C group 5 member A)
- CAPRIN2 (caprin family member 2)

Decreased expression (100):
- GAPDH (glyceraldehyde-3-phosphate dehydrogenase)
- RAD51B (RAD51 paralog B)
- THSD4 (thrombospondin type 1 domain containing 4)
- IMMP2L (inner mitochondrial membrane peptidase subunit 2)
- ITPR2 (inositol 1,4,5-trisphosphate receptor type 2)
- VIM (vimentin)
- MTHFD1L (methylenetetrahydrofolate dehydrogenase (NADP+ dependent) 1 like)
- HMGA2 (high mobility group AT-hook 2)
- KCNMA1 (potassium calcium-activated channel subfamily M alpha 1)
- ERO1A (endoplasmic reticulum oxidoreductase 1 alpha)
- TANC2 (tetratricopeptide repeat, ankyrin repeat and coiled-coil containing 2)
- PHLDA1 (pleckstrin homology like domain family A member 1)
- RYR3 (ryanodine receptor 3)
- SHANK2 (SH3 and multiple ankyrin repeat domains 2)
- EGFR (epidermal growth factor receptor)
- EXOC4 (exocyst complex component 4)
- EGR1 (early growth response 1)
- USP34 (ubiquitin specific peptidase 34)
- TAS2R14 (taste 2 receptor member 14)
- AFF3 (ALF transcription elongation factor 3)
- DENND5B (DENN domain containing 5B)
- MCL1 (MCL1 apoptosis regulator, BCL2 family member)
- PFN1 (profilin 1)
- PKM (pyruvate kinase M1/2)
- SBF2 (SET binding factor 2)
- ATXN1 (ataxin 1)
- POTEF (POTE ankyrin domain family member F)
- ZBTB20 (zinc finger and BTB domain containing 20)
- EPAS1 (endothelial PAS domain protein 1)
- BABAM2 (BRISC and BRCA1 A complex member 2)
- PYGL (glycogen phosphorylase L)
- ACTR2 (actin related protein 2)
- TPM4 (tropomyosin 4)
- NLGN1 (neuroligin 1)
- FBXO11 (F-box protein 11)
- TUBA1B (tubulin alpha 1b)
- IGF2BP3 (insulin like growth factor 2 mRNA binding protein 3)
- CUX1 (cut like homeobox 1)
- SLC25A37 (solute carrier family 25 member 37)
- RBPJ (recombination signal binding protein for immunoglobulin kappa J region)
- ZCCHC7 (zinc finger CCHC-type containing 7)
- FMN1 (formin 1)
- FAF1 (Fas associated factor 1)
- KCNQ5 (potassium voltage-gated channel subfamily Q member 5)
- CACNA1A (calcium voltage-gated channel subunit alpha1 A)
- ZMYND8 (zinc finger MYND-type containing 8)
- HMGA1 (high mobility group AT-hook 1)
- TMEM165 (transmembrane protein 165)
- CDCP1 (CUB domain containing protein 1)
- SMAD3 (SMAD family member 3)
- NCOA7 (nuclear receptor coactivator 7)
- CSGALNACT1 (chondroitin sulfate N-acetylgalactosaminyltransferase 1)
- GNAS (GNAS complex locus)
- TBC1D5 (TBC1 domain family member 5)
- WDPCP (WD repeat containing planar cell polarity effector)
- BBX (BBX high mobility group box domain containing)
- PNPT1 (polyribonucleotide nucleotidyltransferase 1)
- KDM2A (lysine demethylase 2A)
- BSG (basigin (Ok blood group))
- ARID2 (AT-rich interaction domain 2)
- ATG7 (autophagy related 7)
- TMSB10 (thymosin beta 10)
- SPDYA (speedy/RINGO cell cycle regulator family member A)
- P4HB (prolyl 4-hydroxylase subunit beta)
- CMSS1 (cms1 ribosomal small subunit homolog)
- SLC4A7 (solute carrier family 4 member 7)
- ZNF292 (zinc finger protein 292)
- SENP6 (SUMO specific peptidase 6)
- TWF1 (twinfilin actin binding protein 1)
- SRPK1 (SRSF protein kinase 1)
- TAOK1 (TAO kinase 1)
- PPP2R5E (protein phosphatase 2 regulatory subunit B'epsilon)
- LMAN1 (lectin, mannose binding 1)
- RSF1 (remodeling and spacing factor 1)
- SRGAP1 (SLIT-ROBO Rho GTPase activating protein 1)
- EHBP1 (EH domain binding protein 1)
- RASSF8 (Ras association domain family member 8)
- RPS24 (ribosomal protein S24)
- ZNF609 (zinc finger protein 609)
- TLK1 (tousled like kinase 1)
- PCNX1 (pecanex 1)
- ATG10 (autophagy related 10)
- ST3GAL3 (ST3 beta-galactoside alpha-2,3-sialyltransferase 3)
- UBE2V1 (ubiquitin conjugating enzyme E2 V1)
- GNB1 (G protein subunit beta 1)
- SMC4 (structural maintenance of chromosomes 4)
- CDKAL1 (CDKAL1 threonylcarbamoyladenosine tRNA methylthiotransferase)
- MARCKS (myristoylated alanine rich protein kinase C substrate)
- ASH1L (ASH1 like histone lysine methyltransferase)
- LATS1 (large tumor suppressor kinase 1)
- KLHL5 (kelch like family member 5)
- CCDC91 (coiled-coil domain containing 91)
- ITSN1 (intersectin 1)
- MKLN1 (muskelin 1)
- DENND1A (DENN domain containing 1A)
- PTK2 (protein tyrosine kinase 2)
- RFX7 (regulatory factor X7)
- WASF2 (WASP family member 2)
- TNRC6B (trinucleotide repeat containing adaptor 6B)
- VDAC1 (voltage dependent anion channel 1)

Set: AZD-7648_NCI-H23
AZD-7648 perturbation in NCI-H23 cell line (Tahoe Therapeutics)
